# CPC013 PC3 24H-s1085-10.0

Organism: Homo sapiens
Source: Enrichr library LINCS L1000 Chem Pert
Set type: genes differentially expressed after treatment with a drug or compound
Resource: https://clue.io/

Up-regulated or higher (56):
ACOX1, ADH5, ADRA2A, ALDH3A2, APMAP, APOA1, APOE, ARHGAP28, ARID1A, ATAD2, ATP6V0A2, ATP6V0E1, ATXN10, BIN3, BMP15, CA12, CA5BP1, CCHCR1, CDC14B, CDKN2A, DDX19A, DR1, DSG2, EDA, EDEM3,
ERBB3, FAM234B, FBXW10B, GHR, GULP1, HLA-DRA, IGFBP1, IGHA1, ITGB3, KCNJ1, MTERF3, NFKB2, NOTCH1, NPAS1, NPAS2, NR2F6, OGFRL1, PMPCA, PNLIPRP2, PTK2B, RAP2A, RARB, RUFY3, SLC2A6, SLC5A6,
SMC1A, ST3GAL6, TMEM230, TMEM97, ZNF586, ZNF816

Down-regulated or lower (30):
- ACTR5 (actin related protein 5)
- OXCT1 (3-oxoacid CoA-transferase 1)
- CHL1 (cell adhesion molecule L1 like)
- CENPC (centromere protein C)
- ATP6V1D (ATPase H+ transporting V1 subunit D)
- ABHD6 (abhydrolase domain containing 6, acylglycerol lipase)
- CHPF2 (chondroitin polymerizing factor 2)
- BICD2 (BICD cargo adaptor 2)
- ALDH9A1 (aldehyde dehydrogenase 9 family member A1)
- ARL3 (ARF like GTPase 3)
- SOX11 (SRY-box transcription factor 11)
- HAX1 (HCLS1 associated protein X-1)
- C2CD2 (C2 calcium dependent domain containing 2)
- IFNA14 (interferon alpha 14)
- FLRT2 (fibronectin leucine rich transmembrane protein 2)
- H2BC8 (H2B clustered histone 8)
- AP2S1 (adaptor related protein complex 2 subunit sigma 1)
- DNASE2 (deoxyribonuclease 2, lysosomal)
- CALY (calcyon neuron specific vesicular protein)
- SLC25A46 (solute carrier family 25 member 46)
- CUL4B (cullin 4B)
- TJAP1 (tight junction associated protein 1)
- TSPAN3 (tetraspanin 3)
- MAPK13 (mitogen-activated protein kinase 13)
- PLEKHH3 (pleckstrin homology, MyTH4 and FERM domain containing H3)
- CUL5 (cullin 5)
- MMP2 (matrix metallopeptidase 2)
- EVI2B (ecotropic viral integration site 2B)
- TOP2A (DNA topoisomerase II alpha)
- SH3BP5 (SH3 domain binding protein 5)
